ANKRD27
Homo sapiens, CM4AI KOLF21J CRISPRi Gene Perturbation Atlas, Harmonizome

Up-regulated genes (299):
GPR61 FOXO3 PMCH C8B BEST3 PITX3 GJB3 MCTP1 OOSP3 REV3L OSGIN2 AGBL2 FGR MRPS26 SPATA9 TSGA13 CARNS1 MAMLD1 SH3TC2 UGP2 ZBTB16 PTMA SH3TC1 TMEM176B NPIPB15
BCAS2 RPS13 CHCHD3 RTBDN STOML2 NLRP3 SLC15A2 NT5C1B ITGA11 GPR85 MTERF4 LIPH FRG2C MRGPRE PRG4 CDCA7L RTL8B HAS1 GRAP UNC93A NPIPB9 ZNF775 STMP1 UBE2D2 HMGN1
JSRP1 MIGA1 RBBP8NL SLC10A6 NR1I2 ZIC4 TMEM215 HMGCS2 NDUFAB1 GAGE10 MIS18A GRK7 LRRK2 VTCN1 CHI3L2 PECAM1 MS4A15 TBX1 NDUFAF4 APOL1 OLIG2 SH2D2A BTK TXNL4A KLRG1
CIMIP7 NME5 UTS2B S100A11 PSMG3 CCT5 ZNG1F SCN4A ITPKA SALL4 LYZ KCNJ5 CTXND1 GABRR3 BSDC1 PLAAT4 NDUFV1 CALHM3 SQOR PRDX1 PDGFC RPS15A OAS3 CFAP206 DRD3
CDON PSCA TSPAN32 ST7 AIPL1 MUCL1 TUG1 LY6G6C C1orf56 CORO2B SH3BP2 TLCD4 RPS18 RAB40AL IL12RB1 UBB BSND ZNF100 ITGAL LMCD1 SERPINB8 VXN MAGEA12 GPD2 SYNGR4
MAP3K11 ARL13B TIFA IL1RAPL2 AMMECR1 C1orf53 C17orf114 FAM133A CXCR2 ROM1 GCSAM GOLGA6A NT5C EPO BOC RNASE9 SLC3A2 INSM1 CLEC18B IAPP WDR74 TCAF2 CACNA2D4 MAD2L1BP MED12
TMPRSS12 CHRNA2 HRG PLG CALCA GLCCI1 CARD9 CYS1 SERTM2 MYO15B YWHAE ZNF728 TTC9B SIGLEC15 GGN SSTR1 NRROS ABCA8 GDF10 SNAI2 SMCO3 TLR5 ZNF467 OR10A2 STBD1
RPS26 SLC26A4 DUSP29 SAPCD1 VTI1B STC1 HMGB3 ZBTB17 GNGT2 GALNT15 LTC4S RPL19 NME7 MEIS1 PCDHGB3 RNASE6 GRIA2 QRSL1 SLTM MATN2 MS4A13 VWA3A CPB1 CAMLG SLC38A3
CIMAP1D CAPSL ACOT8 EQTN PCDHB11 PUS7 PTGDR PLET1 MUC5B CCDC197 FBN3 LRIF1 HTR1B CNR2 ENTPD3 S1PR5 TRMT112 POU2F3 C13orf46 LSM5 CTAGE9 PTH2 ADGRG4 BDKRB2 ISM2
ARX POMC SLC6A4 OR1R1 KCNMB1 C20orf202 DBI CD22 KIF4B NOX3 PCDHGA1 DES SLC16A8 OR4D2 RAB3GAP2 TG PTGS1 NPM2 EBF2 LHX2 FPGT IQCN MRPL3 C17orf75 UBTF
SMPX HMX3 MPP4 FCGR2A KLHL6 UCHL1 CTXN2 EDN2 CATIP KISS1 TARS1 CDK5RAP3 KCNE1 ZSCAN32 ODAPH PARP10 POU4F1 C16orf78 HS3ST6 MORN5 MYLK2 RPS3A RPL14 OLFM3 CALML6
CTBS RGS11 B3GAT3 CHTF8 PLIN3 CNTN6 RPL26 UCP1 ITIH4 SNCA MAG TMPPE GPRC5D COMMD1 LRIT3 EEF1E1 DEPP1 DOK7 TMEM88 MRPL57 GPR50 MTERF1 LGALS4 CLDND1
